Organism: Rattus norvegicus
Source: Enrichr library DrugMatrix
Set type: genes differentially expressed in rat or human cells and tissues after a compound
Resource: https://ntp.niehs.nih.gov/drugmatrix/

Up-regulated or higher (312):
Aasdhppt, Abra, Acaa2, Ackr3, Acsl1, Acta2, Adam15, Adamts1, Adi1, Akap1, Akr1b1, Alas1, Aldh6a1, Anapc5, Anp32a, Anp32e, Ap1s2, Apln, Apoo, Araf, Arf4, Arf5, Arl2bp, Arl6ip5, Arl8b,
Atad1, Atf3, Atp5f1a, Atp5f1c, Atp5mc1, Atp5mc3, Atp5pb, Atp6ap2, Atp6v1a, B3GNT1, Btg2, Bzw1, Bzw2, C1qbp, Cacybp, Calm3, Canx, Casq2, Cav1, Cav3, Cavin3, Cbr4, Ccng1, Cd36, Cd48,
Cd74, Cdc42, Cdk11bl1, Cfl1, Chmp5, Chordc1, Chpt1, Churc1, Cidea, Cisd1, Cisd2, Ckm, Cldnd1, Cltrn, Cnn3, Col6a3, Coq7, Cox15, Cox6a2, Cox7a2l, Cox8b, Cpt1b, Crem, Cs, Cstb,
Cxcl1, Cyb5a, Cyb5b, Cycs, Dab2ip, Dao, Dcn, Ddx6, Depp1, Dlat, Dnaja2, Dnajb6, Dnajc9, Dstn, Dusp7, Dync1i2, Dynll1, Dynlt3, Echs1, Efr3a, Egln3, Egr1, Eif3a, Eif4a1, Enc1,
F3, Fam111a, Fam162a, Fam174a, Fez2, Fh, Fkbp1a, Fos, Fth1, Fundc1, Fxyd2, Fyttd1, Gdi2, Get4, Gja1, Glod5, Gnai3, Got2, Gpcpd1, Grpel1, Hadh, Hao2, Hdip1, Hibadh, Hmga2,
Hmgb1, Hmgn1, Hnrnpa1, Hnrnpf, Hnrnpk, Hprt1, Hspa5, Hspe1, Idh3a, Ier2, Ifrd1, Igfbp5, Il2rg, Irf7, Isca1, Itgb1, Jun, Junb, Kansl2, Klf4, Klf9, Klhl7, Kmt5a, Lamp2, Ldaf1,
Ldhal1, Lgals1, LOC685548, Lsm14a, Lsm5, Lypla1, Lypla2, Manf, Map2k1, Mapre1, Mcl1, Mlip, Mob4, Mrfap1, Mrpl28, Mrpl41, Mrpl43, Mrps28, Mrps30, Mrps7, Msl1, Mtx2, Myadm, Ndel1, Ndfip1,
Ndufa5, Ndufb10, Ndufs6, Ndufs7, Ndufv2, Nid1, Npm1, Nptn, Nr0b2, Nrep, Osgin1, Pacsin2, Pcbp1, Pck1, Pcmtd1, Pdk4, Pdlim1, Pdlim3, Pecam1, Per1, Pfkm, Phlda1, Plekhb2, Pln, Pmpca,
Pofut2, Popdc2, Ppargc1a, Ppm1b, Ppp1cc, Ppp1r14c, Ppp1r3c, Ppp2ca, Ppp2cb, Ppp2r1b, Prdx1, Prkar1a, Psenen, Psma1, Psma4, Psma5, Psma6, Psmb4, Psmd4, Psme2, Pten, Pxmp2, Pyroxd2, Rab11a, Rab12,
Rab28, Ran, Rbbp7, Rbm8a, Rcan2, Rgs2, Rgs5, Rhoc, Rnps1, Rpl35a, Rps8, Rpsa, Rraga, RT1-Da, Rxrg, Samm50, Sdhd, Sec11a, Sert1, Sh3bgr, Sik1, Slc25a20, Slc25a25, Slc25a3, Slc25a4,
Smad5, Smap2, Snrnp27, Snrpb, Sod2, Sparcl1, Spp2, Srsf11, Ssr3, Stard7, Stmn1, Sub1, Tacr1, Tagln2, Tardbp, Tcp1, Tfam, Tfrc, Thada, Tigar, Timm10, Timm17a, Timm23, Tle5, Tmed10,
Tmed2, Tmem222, Tmem252, Tmod1, Tomm20, Tpm1, Tpm4, Trnt1, Tsc22d3, Tsc22d4, Tsen34, Tspan12, Tspan3, Txlnb, Txn1, Txnip, Ube2b, Ube2g1, Ube2j2, Ugp2, Uqcc1, Uqcrh, Usp14, Vdac2, Vegfa,
Vps51, Wdr1, Wdr83os, Wls, Ybx3, Ywhae, Ywhah, Zbtb7a, Zfand6, Zfp36, Zfp36l1, Zfp638

Down-regulated or lower (287):
Obscn, Kiaa1191, Dsp, Entrep1, Stt3b, Plec, Ing4, Tnfrsf12a, Casq1, Sox18, C18h18orf32, Selenop, Ldb3, Urod, Tnni3, Coq9, Efnb3, Eef2, Lrp1, Ncoa1, Mrpl15, Akt1, Smyd2, Trim28, Slc12a7,
Hipk2, Zfp36l2, Nexn, Prdx2, Mpst, Faap24, Mtarc2, Mmp2, Mag, Rpl23, Nop53, Kank1, Rnf7, Sln, Pts, Rps6, Larp4b, Cbx6, Dram2, Icam1, Immt, Lage3, Dnpep, Eif5, RGD1561117,
Sorbs1, Acadvl, Ndufa3, Rps10, Pnrc1, Ei24, Gfm1, Cast, Trak2, Tmem38a, Zfp330, Dhrs7c, Acat1, Dennd2b, Cops6, S100a4, Lynx1, Serf2, Hdac7, Eln, Cops9, Ddc, Nedd4, Akt2, Tmem134,
Swi5, Rnf130, Chd4, Pklr, Snx3, Hacd1, Col14a1, Maf1, Snx33, Fbxw5, Rps17, Cope, Ccni, Baiap2, Hrc, Fhl1, Clk4, Kansl3, Mllt6, Dgcr6, Cuta, Tns1, Slco2b1, Dapk1, Map1a,
Stmp1, Nnt, Zfp219, C20h6orf136, Vwf, Npepl1, Micos10, Psmb7, Park7, Notch1, Psmd3, Mypn, Smpd1, Cox7b, Acads, Serping1, Ybx1, Tln1, Tnfsf12, Ltap1, Dnajc15, B3galnt1, Psme4, Btbd1, Vegfb,
Ppfibp1, Lmcd1, Acadl, Kcna2, Ctdsp1, Adprhl1, S100a16, Arhgap21, Mmrn2, Pnpla2, Mdh2, C1qc, Rps19, Pde4dip, Laptm4b, Oxa1l, Atp5mc2, Hcfc1r1, Cryab, Aoc3, Polr2c, LOC494529, Osbpl9, Hadhb, Ndufb11,
Rheb, Cops4, Rps3a, Lmod2, Clic2, Sparc, Alpk3, Med25, Mybpc3, Rps15, Mims1, Dusp2, Slc4a3, Man1c1, Selenow, Pmp22, Ptp4a3, Clu, Mpc1, Pitpnb, Hspa8, Hk1, Psmd11, Gda, Phldb1,
Zeb1, Gbe1, Zfp469, Psmc4, Il16, Tm9sf2, Scn7a, Tgm2, Adamtsl4, Sdcbp, Furin, Ypel3, Sesn1, Hopx, Col5a1, Tprg1l, Arap1, Inhbe, Mbd3, Ehd4, Ak3, Rpl12, Fhl2, Rack1, Chchd3,
St3gal5, Pkig, Ppp1r9b, Sptbn1, Ubqln4, Kgd4, Col4a5, Rmnd5a, Adora3, Tpm2, Clic5, Dhrs3, Mrpl4, Shank3, Rmi1, Apoe, Fam89b, Nlgn2, Adgre5, Urgcp, Atp1b1, Dusp3, Mmp15, Lgals3, Psme1,
C13h1orf115, Rpl32, Slc38a2, Prph, Nme2, Naxe, Pccb, Vdac3, Inpp5a, Ibsp, Macrod1, Zfp644, Anapc11, RGD1561181, Pttg1ip, Slc6a8, Atp5po, Hhatl, Asic3, Hspb6, Tpt1, Ucp2, Dlc1, Cavin2, Tubb4b,
Hipk1, Folr1, Ramp2, Plxnb1, Rhoa, Pabir1, Ltbp4, Pkp2, Ndufb8, Ppp1r18, Uqcrc2, Iqsec2, Mfge8, Dhrs11, Arhgef7, Itgb1bp2, C1qb, Lamp1, Jup, Kmt2b, Srrm2, Nr1h2, Ndufaf8, Retsat, Myl3,
Tmem82, Pecr, Crat, Plcg1, Acta1, Rpl10, Ccdc80, Ldhb, Git1, Cdk19, Penk, Actn2

Set: Emetine-1 mg/kg in Saline-Rat-Heart-1d
